Organism: Homo sapiens
Source: CM4AI KOLF21J CRISPRi Gene Perturbation Atlas, Harmonizome

Up-regulated genes (494):
CPE, BMPER, GSTM5, ZNF560, ABCC11, ERVH48-1, CALD1, OLFML2A, PMFBP1, RCAN1, LHX9, TRABD2B, WEE2, PHLDB2, NCOA1, AFAP1L1, SOX14, SNX7, NTPCR, EPOR, ASNSD1, PTGS2, TNFRSF10B, ODAPH, FCGR3A,
GNG12, ASTL, RESP18, ATP7A, EPO, CCBE1, CSF1R, BBS9, SAXO5, TMEM176B, ALDH3B2, SOWAHA, TCEAL1, TRAPPC3, BTG2, CHEK2, CDH8, C19orf67, ACBD3, KCNV1, LCN12, SMAD3, TUT4, SEPTIN5, GPC6,
NOTUM, ALG2, ARL13A, SLC22A11, CIDEA, FGF13, DTD1, RXYLT1, KRABD2, TNNT2, CHST14, VAX2, SPMAP2, MSLN, ALKAL1, MC5R, ZNF24, OR2J3, SLC25A31, PREPL, PANX3, COMMD6, APOD, DYNC2I1, GZMM,
POGLUT1, ZMAT3, ALOX15, PLBD1, IYD, ITGA4, JKAMP, ICAM2, INPP5D, SGCZ, TEX26, SNX16, SARNP, C4orf17, NFASC, ABTB3, UBE2NL, NRG1, ASCC3, DTYMK, TXNIP, AP2M1, FGF3, TM7SF3, DDB2,
NFILZ, CAVIN3, NEURL3, SLC24A1, ERICH4, CABS1, MYH14, ITGAE, NUDT15, NIBAN3, MTLN, PARL, IL10RA, ADO, PPP4R1, SLC6A2, NME4, ZCRB1, ZNF395, PYCR2, LOC124903317, FAM209A, TAMALIN, TSPAN18, TMEM63A,
POU3F2, MCHR2, ZC3H6, CAPS2, CCN1, NUTM2B, PTPRM, PDK3, EBLN1, HSD17B11, DLGAP5, POF1B, CAMTA2, XAF1, IRAG2, PGM2, SRD5A2, PHF11, WFDC9, NDUFA13, UQCR11, HPSE, ISM1, DUXB, SPMIP2,
PCDHB15, GOLGB1, ZNF71, CLDN9, AQP7, SLC25A41, RASGRF2, CFH, ERLIN2, OR52N4, PET117, ZNF688, GJB6, OPALIN, MYL9, MSX2, TCEA2, TECRL, CSTL1, SPRYD3, CIRBP, CFAP276, SEMA3C, MGAT4C, PTH,
NDRG1, NUP98, GPR153, NDUFAF8, ZNF101, TEX50, PFDN2, LNX1, HAVCR1, MYO9A, C17orf75, CDKN1A, RAB1A, C3orf18, COX7A2, ITGB5, YIPF4, ADAT1, NEDD1, FIGLA, GDA, UBN1, PTGFRN, TMSB4X, BMP7,
OR13H1, DYSF, NIPAL4, CDKN3, ZNF383, DENND3, LAMP5, FFAR4, KLK3, TULP3, LOC101929614, C8G, TAT, VWA8, SLC25A15, AIPL1, ZNF648, TMIGD3, SMIM10L2B, UBAP1, BSND, MOB3C, TMEM163, MAGEA9B, MRE11,
PRDM12, OR51G2, TRIM62, MSMB, MCF2L, TMC6, MTUS1, RSPH3, GIMAP4, ZNF524, CD99L2, BCL3, STX18, WNT9B, LDLRAD1, OR7D2, GLI4, STOML3, TNFSF10, LMOD3, GJA4, CLTRN, SASH1, FAAP24, FOSL1,
OR2AT4, ZNF189, PRELID1, POM121, NODAL, SELENOW, OXSM, MRPS25, F9, CER1, PTCHD4, CDK6, CCDC80, KCNF1, SHROOM3, ABHD17A, NPY2R, VTN, PHACTR3, FBXL5, ANXA8, RPS27L, ATP5MJ, OR10K1, CHAD,
ZNF630, ATF6B, MYL11, CLIP4, TARP, SLFN12, POPDC1, SFTPC, C9orf85, CITED4, CEMIP2, UBE2S, ITGA8, GPAT3, AKR1B15, PSRC1, GAS7, RGPD4, CPN2, TMEM52B, C7, MAP2K4, FLOT1, RYR2, SLC13A2,
COL5A1, RPL26L1, CCDC122, KLHL1, SLC38A3, SMAD4, MGST2, XCL1, OCSTAMP, SLC33A2, PRAP1, CPNE2, JAG1, CAPN8, CDC26, DNAAF6, NOTCH2, TOMM7, ATP6V1F, SASH3, USP3, C2CD2L, POU3F3, LEFTY1, SCRT1,
HLTF, CFAP97, CFAP97D1, MAG, C1orf141, XRRA1, ALDH1A2, MPP2, HECA, SPATA22, GNAZ, LSM7, ZNF208, CES4A, FILIP1, CLEC12A, CELF2, GLB1L, ADD1, EYA2, NDUFB2, DDAH2, KIFC3, CPNE4, MORC1,
ZBTB24, GALNT11, RSPO1, LARP7, NT5M, LRRC25, AWAT2, ITK, NIN, SPINK13, CRABP2, CHMP2A, SLC39A11, PITX2, ACYP2, GPR62, ARHGAP28, CHD1L, OR52A5, NDUFB4, PHTF2, FBXO6, DNPH1, SEZ6L2, SLC26A1,
DNAJB2, TEPSIN, ZBTB32, CTR9, ZUP1, NFIA, NPPB, KAT6A, OASL, HJV, DPM3, MDM2, MAST4, SRARP, MORN5, KIAA1217, TMEM40, CMBL, AFDN, CLEC4D, PAX2, SFSWAP, KCNC2, SLC16A12, LYSMD3,
OTOA, SOBP, BIRC7, SERPINB3, ISX, FDXR, PSMD6, KLRK1, ADAMTS3, POMGNT1, LRRN3, OR2A12, ZNF547, CFAP97D2, KIFAP3, PDE4A, DMAC2L, BRCA1, IL16, RTL4, TP53INP2, GRIN3B, NAA11, ITGB6, ZFP28,
TRIM74, ANK3, BLOC1S1, NLRP1, GSTO1, SEPTIN7, CLEC7A, CD69, IFIT1, VAV3, SACK1D, SOAT1, DPEP3, DRC10, SHKBP1, BAX, RACGAP1, PKN3, NWD2, KLHL3, GALNT10, FYB2, TMEM250, KHDC3L, FAM32A,
FERMT1, LILRB4, GHRL, CLEC5A, DLX2, ELP2, CACNA1S, NFKBIA, KIAA0825, OR14J1, GDPD5, CLDN16, BANF1, PCDH10, TNFRSF10D, POLH, TGM5, IHO1, FOXC1, SDHAF4, HES5, SP1, NHLRC4, GNA14, ANKRD2,
OR52I2, HS6ST2, WIPF1, HLA-DQA1, ANK1, TLL2, TAS2R3, ZNF385A, CYP2F1, SLC25A23, LMNTD1, NTF3, GLYATL3, DTNA, LEFTY2, SPMAP1, SPDYE11, ADAMTSL5, LMX1A

Silenced gene: KAT2A
